Organism: Homo sapiens
Source: Harmonizome dataset CMAP Signatures of Differentially Expressed Genes for Small Molecules
Set type: small molecule perturbation
Association: gene-small molecule associations by differential expression of gene following small molecule perturbation
Measurement: gene expression by microarray

Increased expression (99):
AASS ACSM3 ART1 ARTN ATXN8OS BTF3P12 C8A CATR1 CCDC85C CCNT2 CCPG1 CDC25C CENPO CEP162 COL14A1 CPEB1 CSF1R CSHL1 CYP1A1 CYP2C9 DBF4B DCTN2 DIAPH2 DNAL4 DOK5
DPYS DTNA DZIP1 EDIL3 ELK4 EPB41L4B ESR1 F2RL2 FAABTP FANCA FBLN1 FBXO40 FGB FLT3LG FOXI1 FRMD4B FZR1 GNRHR GPC4 GRIA3 GSTA3 GTF2I H6PD HDAC5 HROB
HSPA6 HUWE1 IGHA1 IGHM IL1R2 IL33 INTS15 KAZALD1 KCNH6 KCNIP1 KCNMA1 LAMA2 LPAR4 LRRC1 MED18 MIR9-1HG MSL3 MT1M NDUFAF5 NME5 OR3A3 PARP3 PAX8 PDLIM7 PHC3
PITX1 PRKACA PTGDS RANBP1 RARG RBMS2 RECQL5 REEP1 RUNX1 SERGEF SLC2A9 SLC4A3 SLC7A9 SNTG1 SPINK5 ST8SIA3 STX6 TCF4 TLE4 VPREB1 VPS13D XAF1 ZNF440 ZZEF1

Decreased expression (96):
ACADSB, ACKR3, AEN, ANKS1A, ANKZF1, APOLD1, BAK1, C1orf159, CAPN15, CAPN5, CASD1, CCNA1, CDH3, CDH7, CFAP44, CHCHD7, CHEK2, CHMP6, CHMP7, CLCF1, CLSPN, CRYBA2, DDX31, DDX54, DFFB,
DLL3, DYNC1I1, EAF2, EFNA3, ERMAP, FAAP24, FAM50B, FBRS, FOXC1, GAMT, GATA6, GNB1L, GNPDA1, H1-4, H2AC14, HAMP, HLX, HOXC10, INPPL1, IQCE, KMT5A, LAMA5, LHX6, LIMS2, MAPK12,
MEIS1, METTL25B, MRNIP, MVP, NECAP1, NLK, NOC2L, NR1H2, PALMD, PDLIM2, PECR, PHACTR4, PHGDH, PORCN, RHBDF2, RHOBTB1, RNF122, RPL10L, SERPINB2, SERPIND1, SEZ6L2, SH3TC2, SLC16A10, SLC25A23, SLC9A1,
SND1-IT1, SOBP, SPATA7, STAG3L4, SUN2, TBL3, TMCC2, TMEM242, TOLLIP, TRAPPC6A, TRMU, TTC23, TUBA3D, TUT1, USB1, USP27X, WDR18, WDR76, ZBTB10, ZNF217, ZNF34

Set: atropine-5865
